Gene set: AKT1_knockout_215_GSE39699
Species: Homo sapiens
Database: Enrichr library Kinase Perturbations from GEO
Study: GSE39699
Set type: genes differentially expressed after knockdown, knockout, mutation or overexpression of the named gene
Resource: http://www.ncbi.nlm.nih.gov/geo/

Up-regulated or higher (300):
STX4, SERPING1, ADAT3, MAP3K2, STAM2, LRRC57, TIA1, SPACA4, OR4F15, SEC14L3, EFNA5, MRPL40, KNDC1, GALNT17, OC90, TRIM67, PIGG, NFATC2IP, P2RX3, PLEKHA4, CFAP126, HCFC1R1, EVC2, GNG3, ASCL1,
DENND4A, ARHGEF28, MYO7A, SLC49A4, DPYSL3, ATP6V1F, ARL2BP, TRIM23, TMEM174, SALL1, WDR45, RASL12, CPSF4L, PPP3R2, CCDC73, SLC22A24, ABCC5, PPP4R3B, KIAA0319L, TAF5, SLC22A25, MRPL57, HNRNPL, COPB2, CD81,
USP44, NIT1, NPR2, KCNMB3, TYK2, TXNDC17, PAQR8, ZSCAN2, FMO2, KAT2B, ATP11B, APCDD1, SPO11, ACE, OR5P3, IMPDH1, IHH, RPL13, CDC42SE2, CEP95, ZDHHC6, HAUS8, TBC1D23, OR9K2, ECHDC1,
MT-ND4L, INTS12, VPS13A, SLC68A1, ST6GAL2, HNRNPR, SLC14A2, NEK3, CCNC, RPS6KA5, OAS3, CCDC180, TDRD7, ACBD5, LOC102723475, ERLIN2, NFS1, ZBTB4, KLK4, WARS2, SEMA4D, MED31, CGREF1, PDE6D, TMEM210,
TCF20, ABCA3, CARF, ULK2, DNM2, DEF6, XK, SLC6A11, FUT2, TTC39C, ATP2A3, BICC1, KLK3, MTMR9, AP1AR, BLTP3A, MGAT5B, ATIC, IFT20, MLLT1, TCF3, CCBE1, ABCD4, ARHGEF25, ADAMTSL1,
HIP1, CBX3, MECOM, HEATR5A, IL17RE, PSMD10, GLRX3, PPP1R1B, BCAS3, BBS12, RING1, DAAM2, ALDH1A3, LMAN2L, OCEL1, RRP1B, OSTF1, ADD1, KALRN, AGRN, USP32, PCMTD1, MRPL44, KRT14, SPATA25,
CMC1, TALDO1, SSBP2, PPP1R21, DOP1B, NARF, GFM2, OTUD7B, KANSL1L, PTK7, SSC5D, PTH2R, C1orf52, DYNC1LI1, LARP6, DFFB, POLR2B, FURIN, FGR, ZNF676, ECM1, BAHD1, PCED1A, VWA5B2, ZDHHC9,
TEKT4, NCKAP5, PECAM1, MSI1, HCRT, XRCC6, TMX4, UBE2V1, LRP11, ACP7, RAB14, SHC4, ERCC6L2, WDR19, ZFAND6, PRR15L, CIB4, OR1M1, C12orf56, POLK, COMMD3, PGAP6, OPRL1, ADAMTS20, WDR41,
ANKRD33, IFT57, SIRT4, CDC73, ST6GAL1, WWP1, C4orf33, LPAR1, CEP15, LMTK2, SLC67A2, HNRNPUL1, PRELID3A, CSTPP1, NFKB1, PCYOX1, PEPD, CIAO2B, DDX39A, GSDME, PLCG1, ICA1L, IKBKE, MESP1, GSPT1,
RTN1, EXOC2, VAMP4, RASL10B, SYT1, PIK3CA, ANPEP, KIF3A, TBKBP1, PCDHGA4, GHSR, LRRC8E, ITCH, PREP, FSTL3, MEIOB, AANAT, FZD1, BAK1, AARD, ANKRA2, ASB2, IFT43, PRKAR1B, BANF2,
CHRD, SGCE, GCSH, CORT, SNX6, CEP104, COL4A6, PLEK, KXD1, SEPTIN7, WDR38, WHAMM, PIK3R4, BRAF, OLFML3, ST13, REP15, MYL6B, GLT8D1, GEN1, ACTR2, STRADA, ANKRD16, GPATCH11, CRYZL1,
CHMP5, INTS13, PRELP, GOLPH3L, ZDHHC1, TRAPPC4, IKBKB, RNF7, PLEKHN1, SLC2A2, NKX2-4, EDC4, MIB1, PRKAR2A, DNAI7, BABAM2, LCN9, DPP3, PLBD2, PROP1, LPP, KATNA1, CFAP20DC, AMELY, OIT3

Down-regulated or lower (300):
ADSS1, ACOT7, POLR2J, PEX19, GPRC5B, TEPSIN, DHDDS, PHLDB2, MOSMO, CCNT2, DDX20, SNIP1, GEMIN2, CDIP1, MAP3K11, CPNE3, DHRSX, TRIM3, CHMP3, USB1, SANBR, MON1A, BAG5, HMGXB3, RBM10,
NCOA1, SHC1, PEX2, SH2B3, TMEM68, SRSF2, ATP1B3, PCNA, C1orf174, HELB, EMG1, HIRIP3, RAB8A, BRD9, SCRN2, DYNLRB1, LRRC47, TMEM86A, MORN2, ALKBH1, MFN2, NOL10, TERF2, CENPV, RPL3,
DPF2, LMF2, HRAS, ATP6V1C1, METTL25B, RPS3, HAUS6, RPLP2, YRDC, MBP, DDX23, RNF6, GATAD2A, FBXO7, ALDOA, C1orf35, EIF3G, UBE2D2, NAGA, SLC12A9, PFDN6, LRRC71, SIRT6, PTBP1, CNOT10,
KPNA2, SSRP1, ZDHHC7, UTP6, RRP9, ZNF397, TP53, OGFR, FAU, NVL, ALKBH4, SMDT1, RBM27, RPL35, ANKZF1, ERI1, POLR1C, RPS9, PSMG3, PATL1, GRIPAP1, GSTM5, MRPS25, KIAA2013, NAP1L4,
TRIR, SNRNP70, COX6A2, FBXO22, TNNT3, TRAF7, TMEM120B, SEPSECS, CLK3, KIF3B, ACTA1, VDAC3, ASS1, NUBP2, TOM1L2, NGLY1, BAZ1B, GEMIN4, STRN4, EIF2B4, RPS16, GTF2I, METTL3, FAM199X, LARS2,
CCAR1, ARFIP2, RPS10, RPL26, FBXO6, ZNF25, SEC24C, CRLS1, PELP1, HSP90AB1, ADO, ZC3H7A, PPOX, ZNF787, LAMTOR4, MAGOH, LYPLA2, MYO6, ERLEC1, EBP, ZNF526, KNOP1, SKIC3, RPL23, VASH1,
NDFIP2, UBTF, GTF2F1, ALX3, RPS29, AKAP8, MAL, PGP, EPN1, NDE1, TNNI2, XRCC1, CLCN4, U2SURP, LETMD1, NECAP1, DDX42, MARK2, KLHL11, FXYD7, RANBP6, TMEM134, AKT1, PPM1L, PDIK1L,
TXLNA, FDX2, RAD21, PJA1, TNNC2, NOP53, TRAPPC3, UBE2O, LSM1, PPP4R1, MTF2, C9orf40, RPP38, RPL19, PUSL1, SSR2, RPS15, FLYWCH2, TOR1AIP2, ZBTB7A, EXOC3, SOCS4, ABT1, CACTIN, GID8,
MGAT2, ARL3, GRK6, BRD3, SKI, PYGB, RPS8, DHX30, EP400, ILK, RPL28, ESF1, PI4KB, PRCC, WDR48, IFT54, ITPA, ATP6V0C, CHRNA2, EID2, ZNF800, RPL15, CGGBP1, EXOSC2, NUP50,
RAB5IF, PPIG, NSF, CSNK2B, RAB1A, TMEM186, SLC35A4, PTPN3, NGDN, PSME3IP1, LSM7, RAD17, CNOT2, MYL1, IK, DEDD2, MYH4, NOP10, ICAM1, ISG20L2, CD320, ABCF3, BBS10, GPAT4, MAT2B,
PEX16, PRPSAP1, RPLP0, ARHGEF1, CHD1L, TMEM259, SERP1, BCDIN3D, RAB21, UBE2Q1, KAT6A, BRMS1, NCKIPSD, PSMB3, IRF3, SECISBP2L, RFC2, NOP16, PGAM5, WARS1, DNAJC5, SPOUT1, PFKM, ORC2, TNRC18,
RABAC1, EMSY, FAM193A, LAMB2, C19orf53, ARHGEF9, PTDSS2, CISD1, TCEA2, HUWE1, ZBTB48, C1GALT1, TCHP, UXT, KDM4C, NPDC1, PCGF5, IST1, RPL37A, SNAPC4, SCAND1, PPP1R8, TSSC4, EXOC8, AGFG1
